Organism: Homo sapiens
Source: Enrichr library LINCS L1000 Chem Pert
Set type: genes differentially expressed after treatment with a drug or compound
Resource: https://clue.io/

Up-regulated or higher (39):
- ADH5 (alcohol dehydrogenase 5 (class III), chi polypeptide)
- AKIRIN2-AS1
- AKR1A1 (aldo-keto reductase family 1 member A1)
- ANGEL2 (angel homolog 2)
- APOE (apolipoprotein E)
- ASRGL1 (asparaginase and isoaspartyl peptidase 1)
- ATF1 (activating transcription factor 1)
- ATP2B1 (ATPase plasma membrane Ca2+ transporting 1)
- ATXN2L (ataxin 2 like)
- BAX (BCL2 associated X, apoptosis regulator)
- BCR (BCR activator of RhoGEF and GTPase)
- CCND2 (cyclin D2)
- CDHR1 (cadherin related family member 1)
- CEBPD (CCAAT enhancer binding protein delta)
- CHCHD7 (coiled-coil-helix-coiled-coil-helix domain containing 7)
- CHML (CHM like Rab escort protein)
- CLN8 (CLN8 transmembrane ER and ERGIC protein)
- CREB1 (cAMP responsive element binding protein 1)
- CREM (cAMP responsive element modulator)
- CRYGC (crystallin gamma C)
- EI24 (EI24 autophagy associated transmembrane protein)
- ERLIN1 (ER lipid raft associated 1)
- FAM149B1 (family with sequence similarity 149 member B1)
- GAPDH (glyceraldehyde-3-phosphate dehydrogenase)
- GRID2 (glutamate ionotropic receptor delta type subunit 2)
- GTPBP8 (GTP binding protein 8)
- HNRNPH3 (heterogeneous nuclear ribonucleoprotein H3)
- LINC03124 (long independently transcribed non-coding RNA 3124)
- MISP (mitotic spindle positioning)
- NALF1 (NALCN channel auxiliary factor 1)
- NOS3 (nitric oxide synthase 3)
- OSBPL7 (oxysterol binding protein like 7)
- PPIA (peptidylprolyl isomerase A)
- PTK2B (protein tyrosine kinase 2 beta)
- RFX1 (regulatory factor X1)
- RRP8 (ribosomal RNA processing 8)
- SDHAF3 (succinate dehydrogenase complex assembly factor 3)
- SMC1A (structural maintenance of chromosomes 1A)
- SNCA (synuclein alpha)

Down-regulated or lower (29):
- ACTB (actin beta)
- ADRB2 (adrenoceptor beta 2)
- ALAD (aminolevulinate dehydratase)
- AMH (anti-Mullerian hormone)
- ANKRD36BP2 (ankyrin repeat domain 36B pseudogene 2)
- ARL1 (ARF like GTPase 1)
- ARL6IP4 (ARF like GTPase 6 interacting protein 4)
- ATP8B4 (ATPase phospholipid transporting 8B4 (putative))
- BCL7A (BAF chromatin remodeling complex subunit BCL7A)
- CACNG2 (calcium voltage-gated channel auxiliary subunit gamma 2)
- CEACAM7 (CEA cell adhesion molecule 7)
- CES3 (carboxylesterase 3)
- CNOT4 (CCR4-NOT transcription complex subunit 4)
- COASY (Coenzyme A synthase)
- CRB1 (crumbs cell polarity complex component 1)
- CRK (CRK proto-oncogene, adaptor protein)
- CUL1 (cullin 1)
- DDOST (dolichyl-diphosphooligosaccharide--protein glycosyltransferase non-catalytic subunit)
- DPF2 (double PHD fingers 2)
- DSG2 (desmoglein 2)
- DUSP3 (dual specificity phosphatase 3)
- EED (embryonic ectoderm development)
- FGF2 (fibroblast growth factor 2)
- GNAS (GNAS complex locus)
- GUCY1A2 (guanylate cyclase 1 soluble subunit alpha 2)
- JMJD6 (jumonji domain containing 6, arginine demethylase and lysine hydroxylase)
- STAT5B (signal transducer and activator of transcription 5B)
- TERF2IP (TERF2 interacting protein)
- TIMM17B (translocase of inner mitochondrial membrane 17B)

Gene list: CPC019 PC3 24H-BRD-K98834634-10.0
